# Epididymal Adipose Wild-Type Maf1 GSE65976 1

Organism: Mus musculus
Source: Enrichr library RNAseq Automatic GEO Signatures Mouse
Set type: genes differentially expressed between conditions of a GEO RNA-seq study

Up-regulated or higher (250):
Mylk, Tcea1-ps1, Igkv10-96, Mbd4, Nrg1, Ptgs1, Fat3, Harbi1, Rhobtb3, Iglv1, Nudt6, Csad, Pa2g4, Tpm1, Fgfr2, Adgrg7, Gm9776, Ptcra, Upf3b, Rab33b, Shroom3, Oxld1, Phf11b, Tpm2, Arl5c,
Fga, Gsta4, Paqr6, Trmu, Ighg1, Igfbp3, Snf8, Hoxb9, Ly6e, Srgap3, Arg2, Tmem252, Atrip, Klhdc8a, Chrm3, Ceacam20, Abcg2, Hrc, GM15440, Akr1b7, Wdr25, Gm13199, Prkn, Tsr1, Slc15a2,
Snhg11, Cish, Elovl7, Kalrn, Gm4841, Bhlhe22, Gm14434, Proz, Ufc1, Crot, Mthfd2l, Pdap1, Mrpl12, Slco2a1, Rtraf, Mzf1, Gm16181, Pde5a, Trp53rkb, Washc4, H2-T7, Pex39, Kif1a, Cnmd, Fads1,
Vmp1, Mal2, GM20678, H4c9, Gm10163, Ctnnd2, Polr3k, Sdf2, Smarcd2, Pramel61, Cbr1, Havcr2, GM20721, Miga1, Aoc2, Ppp1r12a, Prlr, Sptbn2, Lypd1, Cpne9, Myl9, Gm4956, Slmap, Eef1akmt3, Akr1b10,
H2-Q10, Tlcd5, Jchain, Gm20768, Cxcr2, H2-T13, Ppp2r3a, Sec14l2, Trpc6, Cars1, Pgm5, Wnt7b, Fxn, Cd4, Acvr2b, Apoc3, Tgfa, Set, Wdr97, Alpk2, Dimt1, Hacd4, Casq2, Igkc, Myom1,
Ighg2c, Cpz, Des, Gmeb1, Vmn1r4, Pgrmc1, Orai3, Hal, Tulp3, Trp63, Erdr1x, Churc1, Kcnd2, Syt1, Gfod2, Zan, Rnf207, Nupr1, Kcna2, Plac8, Elf5, B330016D10Rik, Zfp599, Gata3, Utp14a,
Rbm47, Fam91a1, Or10v1, Ccdc62, Apoa1, Pdzd11, Synm, Emb, Spns3, Cnn1, Slco1a4, Prickle1, Rgs2, Ighg2b, Gm29666, Exph5, Prrg4, Itih4, Qsox1, Crb1-ps, Mrps35, Rep15, Sypl2, Pah, Rab39b,
Amer1, Slc25a34, Dlgap1, Drc12, Slc27a2, Khdc1a, Sorcs1, Rpl28-ps1, Ca14, Cyp2f2, Vamp3, Lcn2, Stra6l, Hsd17b10, Igha, Lrrc17, Timm8a1, Tmem176a, Ccr5, Gsta3, Phb2, Uqcrh, Ighv1-64, Ighv1-26, Dnpep,
Borcs7, Adprh, Zcchc7, Cgref1, Col4a6, Tecr, Traf4, Entpd6, Eif2s3y, Pde6g, Uchl5, Dpp6, Kcnj16, Myh11, Cspg5, Sorbs2, Dusp5, Tmem176b, Hes7, Nlrc3, Gnat1, Frem2, Frmd3, Klf13, Nifk,
1700064H15Rik, Thap1, Hmg20b, Zbed6, Ikzf2, Adgrg6, Gm42878, Sephs1, Eif4a3, Cpxm2, Shisal1, Myo1b, Scd3, Apod, Foxq1, Igkv3-2, Adamts8, Mrpl30, Anxa13, Slc6a5, Kcnd3, Ptges, Ipmk, Tagln, Zfp7

Down-regulated or lower (250):
Abat AC149090.1 Ackr3 Acvrl1 Adam8 Adap2 Adcy5 Ahnak2 Akap12 Akna Alx1 Amd-ps3 Angptl2 Anxa6 Aox1 Apba1 Apln Apol6 Arhgap25 Armcx6 Arsa Atad2 Atp2a3 Atp9a B3gat2
Bank1 Bcar3 Brdt Btc Cacna1e Cavin1 Ccdc3 Ccdc80 Ccdc9b Ccl21d Cd209a Cd209b Cd209g Cd300ld3 Cdh23 Cdr2 Cep76 Cfb Ciita Cmklr1 Col14a1 Coxfa4l3 Crb2 Crtac1 Ctnna3
Cyp4b1 Cyp4f18 Cyp4v3 Dennd3 Dhrs3 Dipk2a Disp1 Dnah3 Dnah7b Dock10 Dock11 Dock8 Drc1 Duox1 Efcab8 Ehd3 Emilin2 Emp1 Ext1 Fads3 Fam20c Fam217a Fam53b Fancd2 Fbxo21
Fsd2 Fzd4 Gabrr2 Gal3st2 Gimap6 Git1 Glcci1 Gm10778 Gm12091 Gm13288 Gm14387 Gm15369 Gm15429 Gm15519 Gm16464 Gm2541 Gm36189 Gm5578 Gm8181 Gm9392 Gpnmb Gpr137b H6pd Hip1 Hmcn1
Hr Hspa12a Htra3 Ica1 Ifngr2 Ighv11-2 Igkv14-126 Il4i1 Irak2 Itgax Itgb2 Itgbl1 Itih5 Izumo1 Jun Jup Kcna3 Kcne5 Kcnj15 Kif21b Kirrel1 Kiss1r Klf14 Klhl5 Klhl8
Lats2 Lep Lhfpl2 Lix1l Lrch4 Lrrc57 Lrrc71 Maf1 Mageb18 Man2b2 Map3k8 Mest Mex3d Mfge8 Mmp12 Mst1r Mthfr Mturn Ncaph Ndrg2 Nedd9 Nme5 Nnat Npr3 Nsg1
Nubp2 Nusap1 Oxtr P2rx7 Palmd Pam Pamr1 Paqr8 Paqr9 Pcdhga6 Peg10 Pgm2l1 Phlda3 Phldb1 Piezo2 Pim3 Pimreg Pisd-ps1 Pkp2 Plce1 Plxna4 Ppp1r2-ps4 Prelp Prex2 Prnd
Prps1 Prr32 Ptch2 Rab11fip5 Rasgrf2 Rcc1 Rgcc Ric3 Rnf19a Rnf32 Rnpepl1 Robo1 Rps12-ps9 Satb2 Sema3e Serpinb9b Serpine1 Sfrp4 Sfrp5 Sgcd Slc13a3 Slc16a10 Slc22a3 Slc28a2 Slc6a13
Slc6a8 Slc9a5 Smad6 Smpdl3a Smyd1 Sncg Sox7 Spata6 Spats2 Specc1 Spsb1 Sptbn1 Srpx2 Stard9 Rp2 Sulf2 Susd1 Syk Synpo2 Tex22 Tle3 Tmc7 Tmcc2 Tmcc3 Tmem182
Tnfaip2 Tomt Traip Trak2 Trarg1 Trem2 Trim16 Trim17 Trp53inp2 Tspan6 Ttc7b Tubb3 Txk Ubap2 Ube2o Ubtd2 Ugt1a6b Unc79 Vstm2b Zbtb14 Zfp422-ps Zfp831 Zfp993 Znrf2 Zswim6

Study: GSE65976
